CPC001 VCAP 6H-aloisine-10.0
Homo sapiens, Enrichr library LINCS L1000 Chem Pert

Set type: genes differentially expressed after treatment with a drug or compound
Resource: https://clue.io/

Up-regulated or higher (20):
- KAT6A (lysine acetyltransferase 6A)
- ABCF1 (ATP binding cassette subfamily F member 1)
- CDK5RAP3 (CDK5 regulatory subunit associated protein 3)
- EPHX2 (epoxide hydrolase 2)
- VAPB (VAMP associated protein B and C)
- PSMG1 (proteasome assembly chaperone 1)
- NUBP2 (NUBP iron-sulfur cluster assembly factor 2, cytosolic)
- SMNDC1 (survival motor neuron domain containing 1)
- AIF1 (allograft inflammatory factor 1)
- KCNK1 (potassium two pore domain channel subfamily K member 1)
- PGRMC1 (progesterone receptor membrane component 1)
- PPP1R17 (protein phosphatase 1 regulatory subunit 17)
- ZNF821 (zinc finger protein 821)
- CEP164 (centrosomal protein 164)
- ALDH3A2 (aldehyde dehydrogenase 3 family member A2)
- BNIP3L (BCL2 interacting protein 3 like)
- ATXN7L1 (ataxin 7 like 1)
- TNIP1 (TNFAIP3 interacting protein 1)
- PPP2R3B (protein phosphatase 2 regulatory subunit B''beta)
- IMPDH1 (inosine monophosphate dehydrogenase 1)

Down-regulated or lower (37):
- ABHD2 (abhydrolase domain containing 2, acylglycerol lipase)
- ACOT9 (acyl-CoA thioesterase 9)
- ADCY2 (adenylate cyclase 2)
- ADCY9 (adenylate cyclase 9)
- ANKRD12 (ankyrin repeat domain 12)
- ANKRD27 (ankyrin repeat domain 27)
- APOE (apolipoprotein E)
- ARHGAP25 (Rho GTPase activating protein 25)
- ARHGDIB (Rho GDP dissociation inhibitor beta)
- ARMC8 (armadillo repeat containing 8)
- ATP5MG (ATP synthase membrane subunit g)
- ATP6V1D (ATPase H+ transporting V1 subunit D)
- BAD (BCL2 associated agonist of cell death)
- BBX (BBX high mobility group box domain containing)
- BCLAF1 (BCL2 associated transcription factor 1)
- BOP1 (BOP1 ribosomal biogenesis factor)
- BTBD7 (BTB domain containing 7)
- BTN3A1 (butyrophilin subfamily 3 member A1)
- C2orf72 (chromosome 2 open reading frame 72)
- CACTIN (cactin, spliceosome C complex subunit)
- CCDC144A (coiled-coil domain containing 144A)
- CD84 (CD84 molecule)
- CDKN2D (cyclin dependent kinase inhibitor 2D)
- CEP170 (centrosomal protein 170)
- CHRNA4 (cholinergic receptor nicotinic alpha 4 subunit)
- COASY (Coenzyme A synthase)
- EP300 (EP300 lysine acetyltransferase)
- GNPDA1 (glucosamine-6-phosphate deaminase 1)
- IL1B (interleukin 1 beta)
- IQGAP1 (IQ motif containing GTPase activating protein 1)
- LYRM1 (LYR motif containing 1)
- OXCT1 (3-oxoacid CoA-transferase 1)
- PIGB (phosphatidylinositol glycan anchor biosynthesis class B)
- PLS1 (plastin 1)
- TEX41 (testis expressed 41)
- TRAM2 (translocation associated membrane protein 2)
- ZNF586 (zinc finger protein 586)
